Gene list: CDK3
Species: Homo sapiens
Database: Harmonizome dataset CM4AI KOLF21J CRISPRi Gene Perturbation Atlas
Description: cyclin-dependent kinase 3. This gene encodes a member of the cyclin-dependent protein kinase family. The protein promotes entry into S phase, in part by activating members of the E2F family of transcription factors. The protein also associates with cyclin C and phosphorylates the retinoblastoma 1 protein to promote exit from G0. [provided by RefSeq, Jul 2008] (NCBI Entrez Gene Database, 1018)
Set type: gene perturbation
Association: gene-gene perturbation associations by differential expression of gene A following perturbation of gene B
Measurement: gene expression by RNA-seq

Increased expression (247):
SLC5A9, SAMD5, AKNAD1, SHISA8, COLEC10, DMBX1, ASCL5, MEI1, KRT222, QNG1, SPMAP2L, DYDC1, CAPN11, ISM2, NAPSA, CMTM1, FMO3, SPAAR, MMP28, KIAA1755, CLEC18A, DRC3, ANKRD42-DT, RASA4, PRDM1,
NWD1, PSD2, NPPC, AADACL4, DAPP1, CD300A, GJB1, WT1, MS4A4E, ROBO4, BMP3, ZNF582, NANOS2, GMFG, GFRA3, CAPNS2, TBX15, TNFSF15, GLUD2, TYRP1, GUCY2D, LRRC61, UBA7, SLC28A2, CD68,
GPR22, ANKK1, THSD1, ARL5C, CYP4F12, TRPV5, SSMEM1, PRDM16, TNFSF13, TAL2, GIMAP1, TREML1, TNIP3, KCNRG, TRIM73, PRSS36, SPMIP9, SPRR2A, FMOD, SMLR1, C1QTNF9B, HR, ZNF705D, ARL14EPL, HNF1B,
LTB, SRGN, SOHLH1, WASL-DT, IRF2-DT, AKAIN1, TMEM270, ELOA2, CFAP157, PLPP4, DERPC, AVPR1A, PXDC1, C7orf57, CELA2A, COL19A1, SLCO1B3, TSSK4, MSANTD5, TMPRSS11F, CST11, INHBC, SRMS, SPOCK2, P2RY8,
SLC35D3, C1QL2, MYH13, SCRT1, SLPI, CBLN3, CALCA, ZBTB16, MAGEB1, GGT5, UCN, TBC1D26, KCNK7, KCNK4, SLA2, EREG, CH25H, HBE1, GPR12, KLHL1, SMIM23, GLYATL3, PALMD, HMGCS2, ZMYND10,
CEACAM16, CMTM5, MORC1, MBOAT4, PCDHGB4, PCDHGB2, RPA4, EMX2, OLFML1, SLC52A1, DLX3, GNMT, CD27, EFCC1, ROS1, KLHDC1, SFTA2, DRC1, GOLGA8R, ITGB3, HLA-DQA2, SPATA4, MAB21L3, TRIM50, DRD2,
CCDC185, EGR3, EGR2, KLK3, UTS2R, CFP, FOXP3, KCNK15, ARGFX, SSX3, NXF3, CHRM4, TAS2R46, CLCF1, PTCRA, KLLN, CRX, LVRN, ABCA13, SPAG8, ADGRF5, GREM2, SLC26A7, ABHD1, SCTR,
MYOZ3, CEP85L, BMP8A, DNAJC25, BCAS2, RNF128, WDR24, GPHRA, SETD1B, TRAPPC2L, CZIB, CSGALNACT2, F2, AP1AR, DPPA4, AGA, ZMYM5, HSPG2, STAG2, TGFB3, PPP2R1A, C22orf23, MTMR11, DCAKD, SMC4,
PXK, SNCAIP, PAPPA, SLC27A5, TMEM216, SMTNL2, LPO, SLC35E4, HMCES, PDLIM4, ALKBH6, TMED3, RBMX2, GPAT3, CC2D1A, CCDC120, GPX8, MLF1, PTPN4, CD83, STIP1, ABCC2, ZMYM3, IL20RB, UXT,
TRAF6, EHD2, LRCH2, ALDH1A3, MAPK12, CRELD2, IMMP1L, AFF3, TIGD5, PIN4, LRP5, SORL1, TXNIP, H2AZ2, CXCL17, YJU2B, ARFGAP3, FIP1L1, TSPAN31, ATG9B, TMEM115, FAM194C

Decreased expression (126):
- RASD1 (ras related dexamethasone induced 1)
- C1R (complement C1r)
- ZNF853 (zinc finger protein 853)
- OVGP1 (oviductal glycoprotein 1)
- LCP2 (lymphocyte cytosolic protein 2)
- ANKRD63 (ankyrin repeat domain 63)
- C11orf96 (chromosome 11 open reading frame 96)
- THTPA (thiamine triphosphatase)
- CNDP1 (carnosine dipeptidase 1)
- RBM44 (RNA binding motif protein 44)
- PCDHGA11 (protocadherin gamma subfamily A, 11)
- RSPH14 (radial spoke head 14 homolog)
- CACNA2D4 (calcium voltage-gated channel auxiliary subunit alpha2delta 4)
- EPSTI1 (epithelial stromal interaction 1)
- BMX (BMX non-receptor tyrosine kinase)
- KIF12 (kinesin family member 12)
- SIX5 (SIX homeobox 5)
- MMP19 (matrix metallopeptidase 19)
- OR2A7 (olfactory receptor family 2 subfamily A member 7)
- LY6L (lymphocyte antigen 6 family member L)
- KLF1 (KLF transcription factor 1)
- RNASE9 (ribonuclease A family member 9 (inactive))
- MINAR1 (membrane integral NOTCH2 associated receptor 1)
- GLB1L2 (galactosidase beta 1 like 2)
- CELF6 (CUGBP Elav-like family member 6)
- TOMM20L (translocase of outer mitochondrial membrane 20 like)
- FBXO15 (F-box protein 15)
- TTC22 (tetratricopeptide repeat domain 22)
- IQCN (IQ motif containing N)
- KLK5 (kallikrein related peptidase 5)
- FBXO40 (F-box protein 40)
- UTS2B (urotensin 2B)
- ELF4 (E74 like ETS transcription factor 4)
- MAP3K7CL (MAP3K7 C-terminal like)
- LDHC (lactate dehydrogenase C)
- SHD (Src homology 2 domain containing transforming protein D)
- ODAD1 (outer dynein arm docking complex subunit 1)
- CBARP (CACN subunit beta associated regulatory protein)
- P2RX1 (purinergic receptor P2X 1)
- FRS3 (fibroblast growth factor receptor substrate 3)
- GAL3ST4 (galactose-3-O-sulfotransferase 4)
- TMEM131 (transmembrane protein 131)
- MATN4 (matrilin 4)
- MAP2K5 (mitogen-activated protein kinase kinase 5)
- MRPL22 (mitochondrial ribosomal protein L22)
- ANKRD7 (ankyrin repeat domain 7)
- FAM217A (family with sequence similarity 217 member A)
- PEX5 (peroxisomal biogenesis factor 5)
- SCRN1 (secernin 1)
- KIZ (kizuna centrosomal protein)
- TMPRSS2 (transmembrane serine protease 2)
- ATF5 (activating transcription factor 5)
- TAF3 (TATA-box binding protein associated factor 3)
- TTC31 (tetratricopeptide repeat domain 31)
- NLGN4X (neuroligin 4 X-linked)
- PAICS (phosphoribosylaminoimidazole carboxylase and phosphoribosylaminoimidazolesuccinocarboxamide synthase)
- PARD6B (par-6 family cell polarity regulator beta)
- OCRL (OCRL inositol polyphosphate-5-phosphatase)
- ZNF546 (zinc finger protein 546)
- WDR88 (WD repeat domain 88)
- MEIOC (meiosis specific with coiled-coil domain)
- PHKG1 (phosphorylase kinase catalytic subunit gamma 1)
- CRYZ (crystallin zeta)
- BNIPL (BCL2 interacting protein like)
- KCNJ3 (potassium inwardly rectifying channel subfamily J member 3)
- DZIP1L (DAZ interacting zinc finger protein 1 like)
- ST6GALNAC6 (ST6 N-acetylgalactosaminide alpha-2,6-sialyltransferase 6)
- MPDU1 (mannose-P-dolichol utilization defect 1)
- ARHGAP5 (Rho GTPase activating protein 5)
- FCRL5 (Fc receptor like 5)
- CEACAM1 (CEA cell adhesion molecule 1)
- LPIN3 (lipin 3)
- GRHPR (glyoxylate and hydroxypyruvate reductase)
- SEPTIN4 (septin 4)
- PGF (placental growth factor)
- FOXI3 (forkhead box I3)
- TECTA (tectorin alpha)
- ITLN2 (intelectin 2)
- ACTG2 (actin gamma 2, smooth muscle)
- SERF1B (small EDRK-rich factor 1B)
- DUSP1 (dual specificity phosphatase 1)
- TCEANC (transcription elongation factor A N-terminal and central domain containing)
- RHCE (Rh blood group CcEe antigens)
- SPEF2 (sperm flagellar and cilia associated 2)
- TLR5 (toll like receptor 5)
- TFAP2E (transcription factor AP-2 epsilon)
- GRID1 (glutamate ionotropic receptor delta type subunit 1)
- TTPA (alpha tocopherol transfer protein)
- TLR3 (toll like receptor 3)
- AGBL1 (AGBL carboxypeptidase 1)
- PHLPP2 (PH domain and leucine rich repeat protein phosphatase 2)
- FTCD (formimidoyltransferase cyclodeaminase)
- TAF5L (TATA-box binding protein associated factor 5 like)
- TANGO2 (transport and golgi organization 2 homolog)
- ATG10 (autophagy related 10)
- GSTK1 (glutathione S-transferase kappa 1)
- LMTK1 (lemur tail kinase 1)
- SRRM4 (serine/arginine repetitive matrix 4)
- HIRIP3 (HIRA interacting protein 3)
- LUC7L3 (LUC7 like 3 pre-mRNA splicing factor)
- NHS (NHS actin remodeling regulator)
- ZMAT4 (zinc finger matrin-type 4)
- PSD3 (pleckstrin and Sec7 domain containing 3)
- UTP4 (UTP4 small subunit processome component)
- RNF182 (ring finger protein 182)
- IGDCC3 (immunoglobulin superfamily DCC subclass member 3)
- TMEM268 (transmembrane protein 268)
- SHARPIN (SHANK associated RH domain interactor)
- LRRN3 (leucine rich repeat neuronal 3)
- GDAP1L1 (ganglioside induced differentiation associated protein 1 like 1)
- OSCAR (osteoclast associated Ig-like receptor)
- MRPS18A (mitochondrial ribosomal protein S18A)
- MAP3K15 (mitogen-activated protein kinase kinase kinase 15)
- NSL1 (NSL1 component of MIS12 kinetochore complex)
- ARL6IP6 (ARF like GTPase 6 interacting protein 6)
- ZCCHC18 (zinc finger CCHC-type containing 18)
- H1-5 (H1.5 linker histone, cluster member)
- IFT81 (intraflagellar transport 81)
- ECHDC3 (enoyl-CoA hydratase domain containing 3)
- ZSWIM5 (zinc finger SWIM-type containing 5)
- SNRK (SNF related kinase)
- LYSET (lysosomal enzyme trafficking factor)
- DNAJC8 (DnaJ heat shock protein family (Hsp40) member C8)
- GDI1 (GDP dissociation inhibitor 1)
- CDK1 (cyclin dependent kinase 1)
- STX16 (syntaxin 16)
